Organism: Rattus norvegicus
Source: Enrichr library DrugMatrix
Set type: genes differentially expressed in rat or human cells and tissues after a compound
Resource: https://ntp.niehs.nih.gov/drugmatrix/

Up-regulated or higher (315):
Comt, Mrpl32, Ube2l6, UGT1A6, Mrps7, Rpsa, Gclm, Cmpk1, Churc1, Pon2, Cavin3, Bex3, Dhrs1, Sc5d, Mdh2, SULT1C1, Cyp2c22, Plaat3, Adtrp, Rnf139, Tubb4b, Ninj1, Uqcrc2, Stap2, Mbl1,
Atp5mc2, Hmgcr, Hspb8, Pawr, Maob, Cela1, Hebp1, Ndufs6, Vdac3, Mrps33, Serpina3c, CES5, Psmb9, Pts, Cct2, Atp5mc3, Cebpa, Adi1, Mgst1, Cdc50a, P4hb, Txn1, Gnpnat1, Ddc, Plbd1,
Gjb1, Pmvk, Tgoln2, Prdx1, Ppp2ca, Rab11a, Irak1, Fmo3, Nudt4, Nherf1, Srd5a1, Cth, Zc3h15-ps3, Rps3a, RGD1565157, Acsl4, Tceal8, Sult2a1, Rab5if, Tmbim6, Acsm2, Tbca, Trap1, Tpt1, Man1a1,
Hadh, Perp, Tspan12, Stard10, Hacd2, Ugt2b15, Atp5po, Usp5, Mvk, Crot, Lrpprc, Acox1, Gstt3, Msmo1, Cox5a, Plin3, Psma6, Auh, Adh7, Cdo1, Ndufa5, Cd63, Apoa1, Itih4, Acaa2,
Pdia4, Emc3, Cyp2e1, Pdia3, Ehhadh, Apoa5, Suclg1, Rnls, Fah, Rnf128, C4bpb, Cpb2, Glyatl2, Cldn3, Ctbs, Lss, Cyp2c6, Hibch, Apoe, Cept1, Cox7b, Adh1c, Ang, Otc, Nifk,
Pabir1, Ndufb11, Vkorc1, Rps19, Pxmp2, Kmo, Chmp5, Mrpl17, Creg1, Sqor, Mknk1, Rdh11, Pgcka1, Calm2, Ube2g2, Pdlim1, Serpina7, Cmbl, Akt2, Ndufv2, Mst1, Reep6, Ahcy, Timm23, Nudt7,
Csnk1d, Hsd17b10, Hadhb, RGD1564906, Gch1, Pyroxd2, Hnrnpk, Nnt, Psme1, Alas1, Btf3l4, Pgrmc1, Fads1, Cfi, Acss2, Ccl6, Ndufb8, Nipsnap1, Tmem254, Timcc, Mtx2, Gdi2, Sub1, Acadvl, Tm4sf4,
Ltap1, Rnf130, Nipsnap3a, Ethe1, Chchd3, Idi1, Tmem14c, Rps17, Selenop, Rpl32, Fgb, Lipc, Nit2, Acat1, Dstn, Rnaset2, Sod2, Acadl, Smim26, Rps8, Gck, Atp5f1a, Ldhal1, Tmem183a, Rps7-ps20,
Zfand6, Rida, Mrps28, Ran, Rps6, Mrps30, Myh9, Pdcd6ip, Phb2, Tfam, Mrpl41, Tsku, Selenow, Lyplal1, Ndufs2, Micu2, Hrg, Acsl3, Plpp5, Cyp3a23-3a1, Rbbp7, Atp5pb, Atp5mf, Chka, Selenof,
C3, Chpt1, Apcs, Lrp11, Cdh1, S100a16, Rcbtb2, Rps5, Tmem205, Timm10, Serpina10, Acadm, Pbld1, Slc2a2, Psmb4, Bsg, Afg3l2, Hmgb1, Ebpl, Tmed2, Ndfip1, Rpl35a, Acaa1b, Ebp, Cidea,
Aldh6a1, Lurap1l, Mal2, Krcc1, Rpl10a, Orm1, Icam1, Mvd, C5l1, Cd14, Ptcd3, Iah1, Ephx1, Erlin1, Hmgn1, Lactb2, Vps29, Decr1, Cstb, Rpl23, Grhpr, Kdelr2, Uqcrh, Rps10, Mtch2,
Psme2, Akap4, Cbr4, Pnp, Gng13, Rack1, Cyb5a, Me1, Akr1d1, Pdia5, Akr1c14, Nfe2, C1qbp, Ubl3, RGD1309362, Hnrnpm, Hprt1, Hypk, Bckdhb, Clta, Rpl10, Sult1e1, Psma2, Rab38, Arl6ip5,
Atp5f1c, Fabp1, Rbp1, Aacs, Eif2s2, Sod1, Rps20, Apoa2, Rbis, Bet1, Gstm1, Gsta3, Psma5, Spp2, Fmo5

Down-regulated or lower (285):
Smpd1, Arg1, Fads2, Cisd1, Fmo1, Notch2, Mogs, HSD3B, Apoc1, Itih3, Fkbp11, Ppp1ca, Abhd14b, Tmed9, RGD1565889, Smim14, Ei24, Tst, Eef1b2, Gsta2, Plpp3, Mrpl16, Mrps16, Hacl1, Prph,
Hsd17b6, Inhbe, Tln2, Vps51, Serping1, Trappc1, Txnip, Papss2, Mtarc2, Hp, Kank1, Gars1, LOC366772, Slc39a8, Lcat, Prkd3, Rps15, Slc10a1, Pah, Tmem256, Dnajc3, Nr1h3, Cp, Masp2, Diaph1,
Mrpl15, Dgat2, Zfhx4, Psmd2, Gucy1b2, Tacr1, Ppa1, Kctd6, F10, LOC679725, Ibsp, Aox1, Lman1, Cyp4f6, Fasn, Vps25, Cyp2c11, Cdh17, Snx3, Puf60, Marchf6, Rpl39, Dnase1l3, Cyp51, Klf6,
Slc38a2, Eif5, Depp1, Clu, Ubqln1, Sf3b2, Napa, Slc22a7, Jun, Clk4, Pecr, Shmt2, Serpina3n, Nme2, Sparc, Popdc2, Dab2ip, Ubl4a, Pck1, Abat, Tsc22d1, Atp5mc1, Fos, Alb, Ctsh,
Haao, Acly, Adra2b, Ndufs7, Asic3, Ttn, Banf1, Tcp1, Ephx2, Tat, Slc19a2, Map2k5, Clpx, LOC100125365, Jade1, Wbp1l, Timm13, Sar1b, Mkln1, Cpn1, Ldha, Sdhb, Wbp2, Nrep, Os9,
Pfdn1, LOC302085, Upb1, Furin, Pon1, Hspa8, Isyna1, Plekhb1, Sertad1, Ugp2, Osgin1, Adipor2, Pklr, Glul, Sdf2l1, Hao2, Canx, Oas1k, Amfr, Abcb11, Pkig, F5, Isca2, Csad, Psmc2,
Cyp2f4, Abi1, Nomo1, Larp4b, Ppp1r3c, Ftcd, Alad, Azgp1, Araf, Gys2, Atp6v1c1, Aadac, Tlnrd1, Opa1, Gda, Slc25a10, Rfc1, Gadd45a, Manf, Cisd3, Tmem150a, Ndufa3, Mrps24, Kynu, Oaf,
Dlc1, Rnase4, Hmga2, Uqcc2, Nptxr, Ccdc167, Slc22a1, Abcc6, Akr1a1, Cd302, Hsd3b7, Fetub, G0s2, Hbs1l, Cxcl12, Fth1, Ndufb7, Hspa5, Eci3, Stac3, Ca3, Insig2, Inmt, Acsl1, Ttc13,
Mpc1, Pgap6, LOC685548, Serpina3m, Ier2, C13h1orf115, Selenbp1, Fbxo9, Gnb1, Gadd45gip1, Fabp7, Ak2, Acads, Cdc5l, Msrb1, Rarres2, Ccdc47, Nfib, Timm8a1, Slc39a4, Med1, Aldh3a2, Nlgn2, Sumo3, Clic2,
Cdipt, Gbe1, Mrps5, Yrdc, Urah, Gc, Pitpnb, Sert1, Sigmar1, Cyp1a2, Esd, Btg2, Mgat4b, Cpt1a, Tspan31, Ndufb10, Pc, Psme4, Slc22a18, Serpind1, Serpini2, Ltbp4, Prodh1, Glod5, Cyp3a18,
Xylb, Khk, Mag, Abhd2, Erp29, Slpi, Zfp36l1, Tagln2, Copb2, Abhd8, Nit1, G6pc1, Snw1, Eef2, Wfdc2, Smad5, Flna, Vtn, Fcna, Proc, Copz1, Cideb, Ghdc, Nr1h4, Sts,
Ip6k1, Acp2, Tpst2, Cops9, Hectd1, Jchain, Tmem176a, Dio1, Pemt, Use1

Gene list: Mevastatin-1200 mg/kg in CMC-Rat-Liver-5d
